# SLC22A23

Organism: Homo sapiens
Source: Harmonizome dataset LINCS L1000 CMAP CRISPR Knockout Consensus Signatures
Set type: gene perturbation
Association: gene-gene associations by differential expression of gene A following perturbation of gene B
Measurement: gene expression by L1000 assay

solute carrier family 22, member 23. SLC22A23 belongs to a large family of transmembrane proteins that function as uniporters, symporters, and antiporters to transport organic ions across cell membranes (Jacobsson et al., 2007 [PubMed 17714910]).[supplied by OMIM, Mar 2008] (NCBI Entrez Gene Database, 63027)

Increased expression (250):
S100P, S100A8, CEMIP, S100A9, TPM4, ID4, KRT23, NEBL, LCN2, GPX2, MAP7, CX3CR1, FAM171A1, NQO1, DLK1, SIRT3, IFITM1, EVI2A, HBB, ENC1, PADI2, TNNT1, LRRC17, SLC7A11, GJA1,
RGS10, RPS4Y1, SLC14A1, GGH, SELL, MNDA, RNASE6, FAR2, SOX9, CXCL8, F2RL1, CSTA, ACTA2, AUTS2, GCA, CLEC7A, CST7, LYZ, GSTO1, FGFR3, HTRA1, TSPAN5, REEP5, ALOX5AP, LGALS3,
CD2, AK1, PEA15, DCK, TSPAN6, FYB1, CST3, TMEM14A, FST, SLC15A2, RGCC, DSP, MXRA7, TSPAN31, AOC1, PCP4, EIF1AY, AGT, AKR7A2, FPR1, AREG, FAM107A, TIMM9, IFITM2, BBOX1,
RAB32, HBD, KLK6, SRD5A1, PEG3, TIMM22, TMEM14B, VSNL1, GALNT3, PLSCR1, NREP, DOK5, CCNB1IP1, LYRM4, AIF1, SH3BGR, LBH, CD48, GPR183, TCEAL1, SELENOP, CEACAM5, AZIN1, CALB1, ZNF430,
LTBP1, STK38L, AK4, AQP4, PTPRN2, IFITM3, ZNF652, SPATS2L, MARCKSL1, RPS5, CETN2, RGS1, ARG1, IL10RB, DAZAP2, FCN1, AKR1C3, PECR, CEACAM6, SH3YL1, PHYH, GLIPR1, ANXA3, APOC1, ADH5,
H2AC6, RCAN1, CNN2, CD69, EXOC5, CLEC5A, TPGS2, CD52, LTF, LY86, CD59, RPL26L1, TYROBP, CYBB, MAD2L1, EXPH5, COX7A2L, CYBRD1, SORL1, AK5, FGGY, RNASET2, ACP6, BID, ARPC5,
FXYD3, PIGC, SLC27A2, ADAM28, BIN2, RTN2, HMGCS2, IFI6, GPSM3, NUPR1, TARBP1, HIGD1A, RNF167, DACT1, CAPG, ZNF91, PITX3, RESF1, PTPRD, LCP2, SLC44A4, ATP5F1C, GASK1B, MRPL40, TREM1,
CHMP1B, MYL12B, TMEM50B, SUMO3, MYB, GPR37, ACOT13, OLR1, FCER1A, RAB25, BIK, S100A12, PIGP, POLB, CLIC3, PXMP4, CLIC1, ABHD11, MB, NOX1, COL6A3, LY96, MLF1, WASHC3, KCNE4,
TNFAIP3, CD84, PERP, TM4SF1, MSMO1, RTP4, ITGA4, CREB3L1, PSTPIP2, CPA3, RPA2, PPID, HACD3, GPM6A, F2R, KCTD20, IL7R, RASGRP1, ATF3, GLO1, S100A14, NDUFB5, GATA6, CXCL3, COMMD8,
S100A6, ACOT9, GNA13, WFDC2, SPON1, ADD3, SRGN, IL2RG, BTK, SPTSSA, PRKCQ, FERMT1, TP53TG1, CTSH, MRPL48, HPGDS, ZBTB38, HSDL2, TGFBR2, UBE2E3, RPA3, EIF3I, CD58, YIPF5, MYOF

Decreased expression (249):
CD40, TFPI2, HOXC6, MAGEA3, GOLGA8A, PLAAT3, DNAJA3, ARNT2, APOD, MGLL, IRS2, CASP10, XIC, EEF1A2, CAV1, FKBP11, ADH1B, GULP1, MT1E, PKD1P1, NVL, TCIM, CHRDL1, G0S2, COL6A2,
SLC43A3, CXCL6, SLC39A14, L1CAM, CYP1B1, TM4SF4, PAPSS2, NPIPA1, POU2AF1, CHEK2, GOLGA8H, MAOA, DCHS1, ITIH5, BCHE, FGFR1, CXCL14, ZNF532, NME3, ADGRG6, DEGS1, MSX1, SIDT2, MIA, NPTX2,
NCOR2, ASPN, AOC3, OSBPL10, KCNJ16, FADS3, CPT1A, PNISR, MT1G, MCOLN1, MT2A, EIF5B, FADS1, RABEP2, MT1X, FKBP4, MT1H, ENPEP, NID1, TNC, LTBP2, DDX3X, ORC1, NEAT1, C1R,
SRRM2, AKAP12, JCHAIN, FBLN2, KLC1, PPP1R1A, EDRF1, TWIST1, TFPI, JMJD6, SLTM, PLEKHM1, DPP4, GPX3, ACADVL, SYNM, KIF14, FABP4, SFRP1, TGM2, FASN, KRT14, GAL, ARHGAP29, PPFIBP2,
GLA, CDCP1, LUM, NBEA, PLTP, CROCCP2, SERPING1, CDK5RAP3, LCP1, RET, ARG2, ZNF638, HNRNPA1, CCL13, KANK2, SAFB2, SLC6A8, PCSK5, SPINK1, TNS1, PRAME, CXCL9, CRISP3, CXCL5, GNA11,
ADCY9, COL6A1, ADGRF5, FAM193A, PMP22, P4HB, RBM34, HOXC10, VCP, SNRNP70, CCL8, ITGA3, ACACB, SEC14L1, MAPKAPK2, SCUBE2, SLIT2, SRRT, SKIC2, MT1HL1, MCAM, GNAS, RGS5, TPD52, TXLNA,
FOXJ3, HIP1R, DUSP5, SLC20A1, LUC7L3, PRRC2C, MAGEA4, ELAC2, PIEZO1, MAGEA12, RAB38, MMP1, ABCA8, ECPAS, PDLIM4, GSPT2, SUCO, PPFIA1, PTBP1, HNRNPM, INSR, MPDZ, RBM26, MMP7, ADCY1,
CAV2, CTSK, MTA1, HMG20B, AIM2, NES, NPY1R, ZCCHC24, EXOSC4, ISYNA1, RFTN1, EIF3B, TNFRSF17, AP3D1, CTSA, REG1A, PLXNA1, PDGFRL, ZBTB20, TFAP2C, MICALL2, BIRC3, POLR3E, AFF1, SAFB,
CRYBG1, ZC3H11A, NEMP1, MT1M, FANCI, NXF1, PLCB3, SGCG, SETD5, SDC3, GRB14, NAA16, ABL1, CFH, GOLGA4, DPT, LARP4, VGF, HELLS, HSPB8, DST, SNX10, MXRA5, EIF6, FGB,
HERC2, ESPL1, SNX1, ADIPOQ, ADAMTS3, SLC3A1, BCAP31, UPF3B, HAUS3, MGRN1, WDTC1, HNRNPDL, SWAP70, UPF3A, RBPMS, EXOC7, NFIB, LAMB3, ITPR3, SCGB2A2, RBM6, LPCAT1, ZHX2, THSD7A

Link: https://ncbi.nlm.nih.gov/gene/63027
